# PBK

Organism: Homo sapiens
Source: Harmonizome dataset CM4AI KOLF21J CRISPRi Gene Perturbation Atlas
Set type: gene perturbation
Association: gene-gene perturbation associations by differential expression of gene A following perturbation of gene B
Measurement: gene expression by RNA-seq

PDZ binding kinase. This gene encodes a serine/threonine protein kinase related to the dual specific mitogen-activated protein kinase kinase (MAPKK) family. Evidence suggests that mitotic phosphorylation is required for its catalytic activity. The encoded protein may be involved in the activation of lymphoid cells and support testicular functions, with a suggested role in the process of spermatogenesis. Overexpression of this gene has been implicated in tumorigenesis. Alternative splicing results in multiple transcript variants. [provided by RefSeq, Jul 2013] (NCBI Entrez Gene Database, 55872)

Increased expression (241):
SPINT3, ASZ1, LONRF3, DLK2, DYNAP, WNT8A, GPR101, B3GNT6, CSAG1, SRP68, SHC4, OR1L6, TNIP3, REN, SLC39A5, DDTL, CXCL2, C3orf22, FRK, TDRD6, XKR3, SLC37A2, FCMR, SLC10A6, ERAP2,
NHLH1, BTBD16, METTL21C, IRX4, CACNG3, ADRB1, GAD1, GC, C10orf53, BMP3, PTGS2, JCHAIN, TNFSF4, ITIH1, PRR29, SLC22A9, SLC22A7, FOXG1, AXDND1, TNFRSF13B, AWAT1, LAX1, EQTN, ASB15, SLC6A1,
SLC5A1, WDR87, TLR1, SRL, HAPLN2, CHRD, GOLGA6L2, ITK, C10orf67, KLHL30, FOXD1, UROC1, TAS2R3, MS4A4E, CREB3L3, KNG1, GJB5, DAPP1, KCNJ1, PDE7B, PAX5, APOA2, TUBB8, SCNN1G, C7orf57,
OR2AG1, APLN, CD19, S100B, CLDN22, UTS2, NCF1, PCDHGB3, TNFSF15, PEAR1, C19orf67, RAB7B, PTGIR, RGCC, SIAH3, POU2AF2, PRPH, TBX1, H3C3, PRSS33, NCR3, CELA3A, PPP1R14D, EVPLL, PPP1R2C,
DUOX2, SLC7A9, KCNF1, TMEM271, JAML, RANBP3L, SPATA46, HAND2, PLCD4, FAM151A, SPATA31H1, SYT5, OR9H1, ZPBP, MB, LY6G6C, SIDT1, SERPINB5, SPMAP2, IGIP, PSG2, SMIM31, GCGR, IRF2-DT, TEX53,
ORM2, OR13G1, ROS1, BCL2A1, CRYBB2, GPRC5D, FMO1, MAEL, TECRL, ACKR2, RD3, PLN, CYBB, SMYD1, CMTM5, CEACAM6, FUT3, MMP13, OR10G3, IFNK, TMPRSS12, PRAP1, TRPM8, ASAH2, TFF3,
MAGEA9B, CMTM2, PAG1, RGS13, LRTM2, IRAG2, GP2, H1-6, SV2B, MAMDC4, OR2V2, PCDHGA9, C3AR1, FNDC9, AVPR1A, MYF6, MYF5, IGFBP1, GBP1, GPR33, TMEM86B, RGPD6, ABHD15, MAP1LC3B, MAPK8,
HASPIN, QTMAN, PRDM15, ARHGEF28, ZNF267, SESTD1, SLC2A8, LGR5, PER1, RNF181, TCEA2, ERG28, HES6, ADAT3, DHX40, DECR1, ZNF141, HDAC10, STOX2, KLK13, NUP35, UBE2D2, NPHS1, KIF1C-AS1, C19orf73,
ACTR3C, LCORL, TMEM154, PFKP, NEK8, KIF1C, PARD3B, RGS7, PITHD1, ANKS1A, DRD3, AMH, CXCL14, SLC17A6, DNAI2, CNKSR1, SUSD2, PMP22, SUZ12, PRKCSH, ZNF706, ACRBP, NFATC4, ST3GAL6, CLSTN2,
ZCCHC8, SOCS3, ENTREP1, SLC37A4, KPNA4, SKIL, DZANK1, EAF2, BMF, DFFB, SPTSSA, SLC35B2, CLDN4, GUSB, CACNB4, RPL18

Decreased expression (113):
PRODH, GRIK2, PLEKHA7, MAPK11, ECM1, SPATA32, ADGRG1, SH3TC2, SPTBN4, MYEOV, KLHL35, MAL2, KCNRG, OR10A2, MPL, HES3, RNF39, NAPSA, SGCG, ZC2HC1B, DCST1, EFCAB9, ANKRD61, GALNTL5, MFSD6L,
KLK4, GREP1, PLA2G2C, SERINC4, CFAP61, LAIR1, BHLHE40, PSTPIP1, DPEP1, NUDT9, BGN, DEUP1, PEX11G, CLHC1, MAP7D3, HS1BP3, PMPCB, PM20D2, GPNMB, CDH15, ADISSP, FGF13, ZNF540, CMIP, GSDME,
VEPH1, PIPOX, N4BP2L1, ADH5, STARD9, TBC1D16, CHL1, DRP2, ADGRD1, CDC73, ANKRD36, RNF122, SCN2A, ABI3BP, WRN, CXADR, PYGB, C16orf46, RRP1B, RTKN2, MRPL40, PIGM, ARHGAP31, CYB5R2, NR3C1,
PNISR, ETV1, PJVK, ZDHHC2, IPCEF1, MTAP, GTF3C4, ANXA3, DAND5, SMIM41, CFAP52, BCO2, BRDT, ATP5MGL, SLC31A2, AMDHD1, PADI4, ETHE1, HCN1, HLA-DPB1, NCEH1, EMC4, ZNF365, SCART1, SNX9,
RPL37A, ZNF699, SLC25A33, NPRL3, LINC02610, PELP1, TES, TTLL7, GNL3L, DEPDC1B, RRP9, LRRTM4, KIFBP
